Gene list: CPC019 VCAP 6H-BRD-K50234570-10.0
Species: Homo sapiens
Database: Enrichr library LINCS L1000 Chem Pert
Set type: genes differentially expressed after treatment with a drug or compound
Resource: https://clue.io/

Up-regulated or higher (39):
ADH5, ALDOB, AMT, AMZ2, APOC1, AZGP1P1, BAG4, BSPRY, CDC14B, CDHR1, CENPC, CLEC16A, CNTN1, COL11A2, CRISP3, CRLF2, DICER1, EDA, ERLIN1, HDAC6, HSP90B1, HSPH1, KATNA1, KCNK1, KLHL21,
LINC00588, LOXL1, MELK, NR0B1, NR0B2, NREP, PHGDH, PTK2B, RFPL2, RITA1, STX1A, TFDP1, VIPAS39, ZNF586

Down-regulated or lower (29):
ADAMTS7, API5, ARHGDIA, ATP8B2, BCL6, BTBD7, CALU, CD164, CLINT1, HAUS7, HOXB8, HTR5A, IGFALS, IL22RA1, IRF5, KIAA0509, KLK13, KRT31, LOC100505650, OGFOD3, OR10J1, PLPP3, PPP1CA, SMNDC1, TBC1D9,
YRDC, ZNF132, ZNF821, ZNF83
